Gene set: CRCGN017_MCF10A.WT.HP_24H:E17
Species: Homo sapiens
Database: Harmonizome dataset Carcinogenome Chemical Perturbation Carcinogenicity Signatures
Description: tetrakis(hydroxymethyl)phos-phonium chloride 33.82 um perturbation at 24 h in MCF10A.WT.HP (Carcinogenome)
Set type: small molecule perturbation
Association: gene-small molecule perturbation associations by differential expression of gene following small molecule perturbation
Measurement: gene expression by L1000 assay

Increased expression (22):
- NUCB2 (nucleobindin 2)
- MAMLD1 (mastermind like domain containing 1)
- MAP7 (microtubule associated protein 7)
- PTGS2 (prostaglandin-endoperoxide synthase 2)
- EPHB2 (EPH receptor B2)
- TXNRD1 (thioredoxin reductase 1)
- AGR2 (anterior gradient 2, protein disulphide isomerase family member)
- STAT3 (signal transducer and activator of transcription 3)
- RPP38 (ribonuclease P/MRP subunit p38)
- MAST2 (microtubule associated serine/threonine kinase 2)
- COMP (cartilage oligomeric matrix protein)
- CBR1 (carbonyl reductase 1)
- MLLT11 (MLLT11 transcription factor 7 cofactor)
- ABCC2 (ATP binding cassette subfamily C member 2)
- LRP10 (LDL receptor related protein 10)
- TIMM10B (translocase of inner mitochondrial membrane 10B)
- GLRX (glutaredoxin)
- F3 (coagulation factor III, tissue factor)
- PLS1 (plastin 1)
- SQSTM1 (sequestosome 1)
- TSC22D1 (TSC22 domain family member 1)
- SATB1 (SATB homeobox 1)

Decreased expression (15):
KRT14, PCCB, DHRS7, HMG20B, NLRP4, CLPX, GDF15, ACAA1, NCAPD2, BPHL, SERPINA4, ARMC7, ALDH7A1, PTH1R, NLRX1
